Gene list: BRD-K34602185
Species: Homo sapiens
Database: Harmonizome dataset LINCS L1000 CMAP Chemical Perturbation Consensus Signatures
Set type: small molecule perturbation
Association: gene-small molecule associations by differential expression of gene following small molecule perturbation
Measurement: gene expression by L1000 assay

Increased expression (196):
ARHGAP1, SMARCAL1, PAAF1, MAN2B2, KAT7, FLOT1, CDH6, CD74, BABAM2, PIP4K2A, ZEB2, TECPR2, CSTPP1, UCP2, ARL2, ADD1, SLCO2A1, TGM2, COX15, NSD2, MSRB2, JCHAIN, DHX57, HLA-A, MYOF,
ALG8, LRRK1, TENM4, CCN3, ACOX3, THADA, GCN1, HSPA1L, TBC1D5, TTC27, SERPINB1, CD207, LXN, BBS1, CRTC3, R3HDM1, LRRC32, IFITM2, ZC3H4, GUCY1A2, MAP2K5, PKP4, CELF2, BRD3, PIK3CD,
CX3CR1, PFKM, AXL, ERAP1, PPME1, ABCC4, GRM8, OR7C1, CD53, RAP1GDS1, TAPBP, PFKP, TNF, C3, MBOAT2, PSMB9, HCLS1, GIMAP4, PDGFRB, PPL, NINJ2, MTCH1, PLCB4, MAP4, FAM168A,
TRAPPC12, TM9SF4, SLC39A8, RAB38, TRMT1L, FBRS, SLC38A10, TADA2A, WFS1, FLII, KRT6A, KCNS3, SSRP1, WFDC2, SCRN1, CHD7, TAX1BP3, SLC48A1, PITRM1, DNAJC13, HDAC6, ZMYM3, TESMIN, NXPE3, STAC,
POLA1, ARHGAP15, AKR1B1, NOL9, ANKRD27, KLF12, DPH2, TBX2, KCNJ15, ORAI3, FAM174B, PPM1H, KRT18, TRIM8, TNIP2, PDZK1IP1, EHMT2, VPS35L, TRAF3, TMEM184B, SERPINB3, SLC44A4, MDC1, ALPK3, THSD4,
GZMH, P4HTM, CYFIP1, NCOA1, MMP7, DENND2B, RUSC1, TFE3, POMT1, ANKRD13C-DT, WDR1, NSD1, DROSHA, FBXW4, CDC16, MYL5, AHNAK2, EXOC2, FSTL1, EHD2, C2CD3, VPS33A, YARS1, FHOD3, VPS52,
ABL1, SSH3, RABGGTA, KRT6B, LUZP1, GOT2, LETM1, LARP1, CNPPD1, SERPINB4, AP1M2, RUVBL2, TMLHE, PRKX, MYBBP1A, ADAMTSL3, PPP3CC, MEFV, MYL9, QDPR, DOCK2, MYCL, NLRX1, CA12, DMAC2,
FBL, SYNE3, TRIO, SVIL, EGOT, FASLG, ARMH3, HSP90B2P, ELMO1, ATIC, FES, AARS1, GTF2IRD1, PPM1G, RRAS, CAVIN3, TSC1, MYLK, SERPINB6, IFITM1, CYTIP

Decreased expression (163):
PEPD, DLST, TRAF4, TM4SF4, MAGOH, PCDH9, FKBP14, PIP5K1A, GCKR, CCDC177, CYP4F2, ILKAP, FAABTP, CAPZA2, ENY2, POLR2J4, MFSD11, CEBPA, CAV2, TIMM17A, LSM8, ZNF12, PHEX, TIPRL, CCNC,
AGGF1, FUBP1, TFF2, ATP6V0B, GRIN2C, GGCT, C2orf72, ADK, PTGS2, BET1L, IL1R2, MTTP, OR7A17, CLUHP3, NXPH4, PPP4C, GNMT, CLASRP, CNIH4, AKIRIN1, ZNF778, ZNF654, PROX1, CHCHD2, DDT,
TRIM9, EMILIN1, RABGGTB, C17orf75, EPHB4, MAPK8IP3, UTP6, ABHD3, TM2D1, TMEM70, ZNF343, ARRB2, HSD17B2, SNRPD1, PMS2P3, MST1, ADAM15, DUSP21, CCK, CRYBB2P1, PIGH, SLC27A5, PAX3, N4BP2L1, CMC2,
SELENOF, ZNF3, ALAS1, CLDN18, COXFA4, SRSF5, SS18L1, LGI2, THRB, MRPL35, SCRG1, VPS4B, OR3A3, CHMP2B, ASIC4, SYNJ2BP, DNTT, BCAP29, ACTR10, MTF2, ATAD5, G0S2, HAPLN1, RIOX2, NDUFAB1,
ANG, CHAT, INSIG2, KDM7A, NUP58, IGFBP3, SNX11, ARHGAP4, MAD2L1BP, EPS8L3, TSPAN5, NRBF2, FGB, NEK7, CCNH, CBX4, ZNF701, RSL24D1, CNTN1, PAX7, VCPKMT, VEZT, ZNF768, MAPKBP1, GRK2,
BZW1, SMOX, GTF2H3, TNKS2, ZNF721, FBXW7, NFIB, EIF1B, TMEM168, CSGALNACT2, UCKL1, SEMA6D, NDUFA6, WASL, HUS1, ODR4, CYP3A5, SMAD5, MOB4, BET1, NRN1, GPR173, SDC2, LY6H, GRIA1,
CABIN1, SLC17A7, PTPRH, SLC25A5, GPC5, TAF1A, PUS3, CAMK1D, PLXNB3, TAOK1, RPS15A, TIGAR, RNF138
